Organism: Homo sapiens
Source: Enrichr library LINCS L1000 Chem Pert
Set type: genes differentially expressed after treatment with a drug or compound
Resource: https://clue.io/

Up-regulated or higher (69):
- ABCA5 (ATP binding cassette subfamily A member 5)
- ABCA6 (ATP binding cassette subfamily A member 6)
- ACTL7A (actin like 7A)
- ADAMTS7 (ADAM metallopeptidase with thrombospondin type 1 motif 7)
- AGRN (agrin)
- ALDH3A1 (aldehyde dehydrogenase 3 family member A1)
- ARHGAP22 (Rho GTPase activating protein 22)
- ATF7IP2 (activating transcription factor 7 interacting protein 2)
- ATP6V0C (ATPase H+ transporting V0 subunit c)
- BAX (BCL2 associated X, apoptosis regulator)
- BDH2 (3-hydroxybutyrate dehydrogenase 2)
- BHLHE40 (basic helix-loop-helix family member e40)
- BMP7 (bone morphogenetic protein 7)
- CA4 (carbonic anhydrase 4)
- CALU (calumenin)
- CCND2 (cyclin D2)
- CDH3 (cadherin 3)
- CEP76 (centrosomal protein 76)
- CXCR5 (C-X-C motif chemokine receptor 5)
- CYLD (CYLD lysine 63 deubiquitinase)
- CYP2E1 (cytochrome P450 family 2 subfamily E member 1)
- DTNB (dystrobrevin beta)
- DUSP1 (dual specificity phosphatase 1)
- DYNLT3 (dynein light chain Tctex-type 3)
- EI24 (EI24 autophagy associated transmembrane protein)
- ENOSF1 (enolase superfamily member 1)
- EPHA3 (EPH receptor A3)
- FAM174C (family with sequence similarity 174 member C)
- GABRP (gamma-aminobutyric acid type A receptor subunit pi)
- GAL (galanin and GMAP prepropeptide)
- GJB5 (gap junction protein beta 5)
- GNA15 (G protein subunit alpha 15)
- H2BC4 (H2B clustered histone 4)
- HDAC6 (histone deacetylase 6)
- IDS (iduronate 2-sulfatase)
- IMPG1 (interphotoreceptor matrix proteoglycan 1)
- INVS (inversin)
- ITGA2B (integrin subunit alpha 2b)
- ITSN1 (intersectin 1)
- KCNK1 (potassium two pore domain channel subfamily K member 1)
- KIDINS220 (kinase D interacting substrate 220)
- KRT31 (keratin 31)
- KRT4 (keratin 4)
- LIMCH1 (LIM and calponin homology domains 1)
- LOC100508797
- NHLRC2 (NHL repeat containing 2)
- NR0B1 (nuclear receptor subfamily 0 group B member 1)
- NR0B2 (nuclear receptor subfamily 0 group B member 2)
- NRAS (NRAS proto-oncogene, GTPase)
- NUP62 (nucleoporin 62)
- ODR4 (odr-4 GPCR localization factor homolog)
- OTOF (otoferlin)
- P4HA2 (prolyl 4-hydroxylase subunit alpha 2)
- PMM2 (phosphomannomutase 2)
- PRPF18 (pre-mRNA processing factor 18)
- PRPF4 (pre-mRNA splicing tri-snRNP complex factor PRPF4)
- PSMD10 (proteasome 26S subunit, non-ATPase 10)
- PTK2B (protein tyrosine kinase 2 beta)
- RAD50 (RAD50 double strand break repair protein)
- RNF34 (ring finger protein 34)
- SH3BP5 (SH3 domain binding protein 5)
- SMYD3 (SET and MYND domain containing 3)
- SZRD1 (SUZ RNA binding domain containing 1)
- TAF1A (TATA-box binding protein associated factor, RNA polymerase I subunit A)
- TIMM9 (translocase of inner mitochondrial membrane 9)
- TLCD3A (TLC domain containing 3A)
- VIPAS39 (VPS33B interacting protein, apical-basolateral polarity regulator, spe-39 homolog)
- WASHC3 (WASH complex subunit 3)
- ZXDB (zinc finger X-linked duplicated B)

Down-regulated or lower (103):
CUL4B KIF14 CBFA2T2 ANXA11 GAPDH CCDC59 CALCRL NIBAN1 PPFIBP2 OGDH ARHGAP28 CTDSP1 IGFBP1 MAP7D1 CDK16 CNOT8 TSPAN3 CTDP1 MFNG RRP1B L1TD1 BBIP1 IL17RC ARPP19 ATP2A3
BAZ2A ELOVL6 CLOCK ISL1 TSKU GNAQ ADCK2 RAB11B DNAH3 RGS2 CSGALNACT2 GULP1 BZW1 NKAPD1 ITIH4 NUP133 ABCG1 NENF FLAD1 CTAGE1 DNPH1 NAXD LYRM1 HAX1 DNAJC9
CALR ABCB6 CNOT3 PPIL2 AP3D1 TM9SF3 CA12 CCDC91 GMNN ATP8A1 XBP1 GGA2 ERBIN COQ8A ASAH1 NOTCH1 KNOP1 CCL5 DSG2 COPZ2 EDDM3B L1CAM NSUN6 STIMATE RADX
AGXT ZNF10 IGFBP2 ASIC2 RBMXL2 LOC100506162 CHRNA3 AKT1 NPR2 APC2 DICER1 EHMT1 CDK2 ASPH CSNK2A1 SLC2A6 IL22RA1 FNDC4 DUSP4 ADRB2 BUB1 NAV2 IFI44L CFLAR IL27RA
JUN EP400 DCK

Gene set: CPC006 HA1E 24H-ncgc00165289-01-0.35
